Organism: Homo sapiens
Source: Enrichr library LINCS L1000 Chem Pert
Set type: genes differentially expressed after treatment with a drug or compound
Resource: https://clue.io/

Up-regulated or higher (106):
- DSTN (destrin, actin depolymerizing factor)
- HMOX1 (heme oxygenase 1)
- DDX17 (DEAD-box helicase 17)
- PSAT1 (phosphoserine aminotransferase 1)
- ASNS (asparagine synthetase (glutamine-hydrolyzing))
- SHMT2 (serine hydroxymethyltransferase 2)
- KRT7 (keratin 7)
- PDZK1IP1 (PDZK1 interacting protein 1)
- CRYAB (crystallin alpha B)
- KLF2 (KLF transcription factor 2)
- SLC7A11 (solute carrier family 7 member 11)
- ATF4 (activating transcription factor 4)
- SARS1 (seryl-tRNA synthetase 1)
- CYP1A1 (cytochrome P450 family 1 subfamily A member 1)
- THBS3 (thrombospondin 3)
- GARS1 (glycyl-tRNA synthetase 1)
- SELENOP (selenoprotein P)
- PROM1 (prominin 1)
- PFN2 (profilin 2)
- SLC39A14 (solute carrier family 39 member 14)
- PRSS8 (serine protease 8)
- TSC22D3 (TSC22 domain family member 3)
- CBS (cystathionine beta-synthase)
- ITGAM (integrin subunit alpha M)
- SLC7A1 (solute carrier family 7 member 1)
- CCDC92 (coiled-coil domain containing 92)
- SLC38A1 (solute carrier family 38 member 1)
- NUPR1 (nuclear protein 1, transcriptional regulator)
- SGCB (sarcoglycan beta)
- CAPN1 (calpain 1)
- PALLD (palladin, cytoskeletal associated protein)
- KLF6 (KLF transcription factor 6)
- CLIC4 (CLIC family member 4)
- MAP1LC3B (microtubule associated protein 1 light chain 3 beta)
- NFATC3 (nuclear factor of activated T cells 3)
- NQO1 (NAD(P)H quinone dehydrogenase 1)
- SH3GLB1 (SH3 domain containing GRB2 like, endophilin B1)
- CILP (cartilage intermediate layer protein)
- GLS (glutaminase)
- ARMCX6 (armadillo repeat containing X-linked 6)
- GRB10 (growth factor receptor bound protein 10)
- TP53I3 (tumor protein p53 inducible protein 3)
- RHOQ (ras homolog family member Q)
- PLBD1 (phospholipase B domain containing 1)
- C6orf62 (chromosome 6 open reading frame 62)
- MME (membrane metalloendopeptidase)
- CLU (clusterin)
- MTHFD2 (methylenetetrahydrofolate dehydrogenase (NADP+ dependent) 2, methenyltetrahydrofolate cyclohydrolase)
- CFD (complement factor D)
- TTC39A (tetratricopeptide repeat domain 39A)
- AHNAK (AHNAK nucleoprotein)
- H2AC6 (H2A clustered histone 6)
- MUC1 (mucin 1, cell surface associated)
- FOLR1 (folate receptor alpha)
- CARS1 (cysteinyl-tRNA synthetase 1)
- ARHGEF2 (Rho/Rac guanine nucleotide exchange factor 2)
- CRIP1 (cysteine rich protein 1)
- IGKV1-5 (immunoglobulin kappa variable 1-5)
- ANGPTL2 (angiopoietin like 2)
- TPP1 (tripeptidyl peptidase 1)
- RTN3 (reticulon 3)
- ANXA4 (annexin A4)
- GOT1 (glutamic-oxaloacetic transaminase 1)
- BLVRB (biliverdin reductase B)
- P4HA2 (prolyl 4-hydroxylase subunit alpha 2)
- AP2B1 (adaptor related protein complex 2 subunit beta 1)
- DEFB1 (defensin beta 1)
- CEP15 (centrosomal protein 15)
- MTSS1 (MTSS I-BAR domain containing 1)
- RHOB (ras homolog family member B)
- PYCR1 (pyrroline-5-carboxylate reductase 1)
- TARS1 (threonyl-tRNA synthetase 1)
- IFRD1 (interferon related developmental regulator 1)
- ARMCX3 (armadillo repeat containing X-linked 3)
- SLPI (secretory leukocyte peptidase inhibitor)
- RIOK3 (RIO kinase 3)
- CCPG1 (cell cycle progression 1)
- LAMP2 (lysosome associated membrane protein 2)
- VTCN1 (V-set domain containing T cell activation inhibitor 1)
- UFM1 (ubiquitin fold modifier 1)
- REG1A (regenerating family member 1 alpha)
- CTH (cystathionine gamma-lyase)
- CYP4B1 (cytochrome P450 family 4 subfamily B member 1)
- NARS1 (asparaginyl-tRNA synthetase 1)
- F13A1 (coagulation factor XIII A chain)
- ASS1 (argininosuccinate synthase 1)
- DDIT3 (DNA damage inducible transcript 3)
- RAB6A (RAB6A, member RAS oncogene family)
- NMRK1 (nicotinamide riboside kinase 1)
- LAMP1 (lysosome associated membrane protein 1)
- PCK2 (phosphoenolpyruvate carboxykinase 2, mitochondrial)
- SCNN1A (sodium channel epithelial 1 subunit alpha)
- TUBB2A (tubulin beta 2A class IIa)
- GAA (alpha glucosidase)
- IDH1 (isocitrate dehydrogenase (NADP(+)) 1)
- HSPA13 (heat shock protein family A (Hsp70) member 13)
- PLD3 (phospholipase D family member 3)
- SLC3A2 (solute carrier family 3 member 2)
- AARS1 (alanyl-tRNA synthetase 1)
- SNCA (synuclein alpha)
- FTH1 (ferritin heavy chain 1)
- NFE2L1 (NFE2 like bZIP transcription factor 1)
- IDS (iduronate 2-sulfatase)
- NOL3 (nucleolar protein 3)
- EIF4EBP1 (eukaryotic translation initiation factor 4E binding protein 1)
- CHAC1 (ChaC glutathione specific gamma-glutamylcyclotransferase 1)

Down-regulated or lower (174):
CDC45, DHFR, RFC4, RNASEH2A, CKS2, HNRNPAB, RAD51AP1, MCM2, COL4A1, SLC26A2, FABP7, PNN, NCAPG2, KIF20A, DUSP6, CENPF, BAZ1A, PRC1, CCND1, EXO1, HJURP, SHCBP1, CENPM, CCNB2, TYMS,
PBK, FANCI, BUB1B, MKI67, ANP32E, TUBB4B, PCLAF, H4C3, GINS3, ZWINT, YKT6, CCNF, RRM1, CTPS1, ORC6, NCAPD3, DNAJC9, SKP2, TIAM1, CDK2, KIF11, POLE3, TDP1, MCAM, SFRP1,
UNG, CENPN, SPRY2, BIRC5, CDC7, GMNN, COL3A1, TUBB, NEIL3, ASPM, RGS1, SRSF7, GINS2, CENPU, HMGB2, POLD1, BUB1, CDC6, STMN1, TK1, FLRT2, PLK1, ALDH1A3, KIF18B, RRM2,
GBP1, TOP2A, POLA2, CDT1, APOBEC3B, CCL2, SPC25, RFWD3, SUV39H1, IGFBP3, RFC3, FGFR3, KIF14, GINS1, MAD2L1, LMNB1, CEP55, CDC25A, COL13A1, NR2F2, IGFBP7, GINS4, EZH2, NCAPG, CHEK2,
DSCC1, RAD51, NUSAP1, SPDL1, RPA2, DNMT1, TPX2, NR2F1, TGM2, MYCBP, TRIP13, OIP5, ASF1B, NUP107, MSH2, LUM, LIG1, MCM10, VRK1, RACGAP1, TIMELESS, COL4A2, SRGN, PAPSS2, C7,
TTK, DCK, MGP, PLK4, MYC, MCM5, CCNA2, CHAF1A, FEN1, MCM7, ESPL1, CDK1, DUSP2, GTSE1, DUT, AURKA, SMC4, H2AX, DTL, DDX11, MCM6, MSH6, CCNE2, IFI16, SMC2,
RGS2, TMEM97, NEMP1, CDCA4, SPARC, KIF4A, NASP, HELLS, MCM4, MCM3, POLE2, FOXM1, ATAD2, IGFBP2, TMEM158, PCNA, TFRC, GRIA2, DLGAP5, RFC2, COL1A2, MYBL2, PLAT, NEK2

Gene set: LJP005 HCC515 24H-neratinib-3.33
